Organism: Homo sapiens
Source: Harmonizome dataset GEO Signatures of Differentially Expressed Genes for Kinase Perturbations
Set type: kinase perturbation
Association: gene-kinase associations by differential expression of gene following perturbation of kinase
Measurement: gene expression by microarray

Increased expression (300):
BMP4, ZNF827, C1orf21, TTC19, ALDH1A3, FLOT2, ADGRF1, ARSJ, RNF43, MSX1, ZNF608, DOCK4, PLEKHN1, LUC7L, FABP6, HRK, AGO1, TBP, CRAT, PXDN, ZNF595, EHBP1, JARID2, STK10, PSTPIP2,
LPCAT1, CAMK2D, F3, ZNF358, PPP2CB, SMARCA2, CARS2, SENP3, ARF6, AKAP1, NOL6, PLAU, DGAT1, MAGED1, DUSP4, TMEM263, NECTIN3, TNS4, TRAPPC9, TMEM139, DHRS3, FOXD1, EEF2K, MAP1B, TUBGCP6,
CD276, CAP1, UTP14A, FUT8, COQ9, TMSB4X, DPYSL2, FARP1, CALB2, TOMM34, NAA10, TMTC4, HSD11B2, CPT1A, KCNG1, YKT6, SLC5A1, BET1L, ZNF778, ISM1, MBOAT2, KRT8, EHD1, ASB13, CPLX1,
LTBR, CASZ1, HM13, TTLL1, SMOX, SLCO3A1, NDUFB9, TM4SF1, STRADA, AP3S2, GDAP1, GPAT3, ANO1, UBE2J1, SATB2, DSP, ZBED4, DAPK1, JAG1, CD44, SEC14L2, CDC123, HIP1, FARSA, SNU13,
MLKL, ZNF365, STX10, TPM4, FOSL1, PPP1R18, LRRC41, SHROOM1, LRIG1, ACTN4, ADAM19, ATP2B4, KNOP1, EHF, FOXA1, KLF6, MTOR, GRHL3, OR4A47, LAMTOR1, IFI35, PTPRJ, CHST6, PYGB, SEMA3A,
GNG5, KIAA0040, LPP, SUSD1, SIGLEC9, ADCY7, CPPED1, ZFPL1, CYREN, MED15, MGAT5, POMGNT1, TCN2, YLPM1, CHN2, CENPV, HEBP2, MRAS, EIF2AK4, CNTNAP3, PNPO, STN1, SERPINA3, MAML3, TRABD,
SNX30, RAP1GAP2, IRS1, MICAL1, PIK3R1, SERPINE2, ACTBL2, RNF4, NUDT16L2P, KDM1A, GPD1L, NOP2, ANXA6, KLF10, VAT1, ZBTB14, TNFRSF21, FERMT1, TNFSF4, ERCC2, USP36, TRIOBP, PGGHG, UTP20, SERPINB5,
CMTM7, DPYSL3, AGA, AMIGO2, GRAMD2A, FA2H, LRRC23, NAV2, LARP4B, RIPOR1, GAL, MAMLD1, BID, PCIF1, ZNF627, SLC33A2, CCDC88A, GYG1, SLC16A9, CUEDC1, KCTD13, PRKACB, CAPRIN1, ITGB4, OAS1,
ZFP36L1, ANAPC7, PRSS12, SDHA, MVP, FAM171A2, CCDC167, BLVRA, RNF31, BAMBI, ST6GALNAC4, NCEH1, ARHGAP42, BCL2, NTN4, DTL, PDCD5, UCK2, CREB5, ZFYVE26, ASRGL1, NREP, TOM1L2, ZMYND8, ZNF837,
TINAGL1, TBC1D8, GSTK1, GAB2, NEIL2, NACC1, ENPP1, APOL2, CDS2, GPT2, AHNAK2, TESC, TLCD3A, WFS1, CCNJL, LAMB1, CHDH, SRPRA, CDC42BPB, NOSTRIN, CFAP97, LRRN4, SIPA1L2, MCAT, ACOXL,
RHBDF2, SIGMAR1, S100P, RHOB, DSC2, B4GALT2, REPS2, NFKBIA, NCKAP1L, CCT2, AFAP1L1, EFNB2, SAMM50, CAT, RAB3D, MICAL2, ATP9A, CKAP4, AP1S3, RYR1, EPHA10, DENND2D, ISYNA1, MAST2, ANTXR2,
RTTN, SLC43A2, VPS28, ERVMER34-1, TMEM38A, RNASEH2A, CPNE2, ARHGAP17, MYOM1, TMCO6, WNT16, GEMIN5, PITRM1, RREB1, RFWD3, ARNT2, JPH1, SKIC3, PLXNA1, PHLDB2, WDTC1, PLK2, CLTCL1, ETS1, RWDD2A

Decreased expression (300):
OR51B4 ETV1 SQLE GLMP TRAFD1 MET CLDN4 MT1DP RDH11 VDAC3 TBC1D19 STOM SCNN1A GRHL2 TIMP1 MT1G RBM23 AFF4 NFIB PDP1 SLC22A20P GCC1 MAP3K12 H3C6 RNF11
GSTZ1 MT2A BSG KCTD11 PMAIP1 IFI30 SRPRB TMEM165 SGMS2 SYTL3 TM2D1 TACSTD2 PRSS8 AGBL5 NR2F1 CLIP1 PRAF2 SCPEP1 CLDN7 ANTXR1 EPN3 PHLPP1 CRIM1 LAT ZNF329
RYBP ERBB3 MBOAT1 LIMA1 TIMP2 RGS2 ATP1B3 ANK3 ADIPOR1 ERG28 FADS1 CDK2AP2 SERTAD2 CPA4 FAM43A LPIN1 WDR45B CNN3 NRP1 NQO1 OSGEPL1 FN3K BRPF3 FAM53C ZDHHC16
HIGD2A ARAF ZNF266 SREBF1 OR51B2 CGN AP3M2 TRAM2 CSRP1 MEF2C ZNF99 SLC50A1 TGM2 EIF4G3 USP30 ADGRB2 PHACTR4 BIRC6 RAF1 BRWD3 LAMP1 APBB2 INSIG1 CDA KLHDC3
FANCE EGLN3 CEP20 ADGRE2 BMERB1 DNAAF3 FXR1 RP2 RFX5 PROP1 TFRC SHROOM3 PXK LSM12 MATCAP2 MRPL33 ABCA2 FXYD3 KLK6 TSEN54 NCAPD2 ADAP2 LETMD1 NUP188 MKX
MINPP1 GPR22 SDF4 OR5P3 PIGS PDIA4 MRC1 SLC25A3 CACNA1G TRIP10 SERINC3 PDK2 SLC39A14 CYB5A ABCC2 P2RY2 AVPI1 FBXO21 SLC25A23 ICMT YARS1 FTH1 GTF3C5 C10orf67 SLC44A2
RFC2 DAG1 TMEM41B MBTD1 PPT1 AP1M2 FXR2 SRC BTN2A2 ATP11A SHROOM2 PABIR2 METTL25B LDLR MERTK DNAH2 MFGE8 MICB SPIN4 SNORA80E PPM1N CA11 FOLR1 STX8 PARD6B
DBX2 SIDT2 NAP1L5 TRIM2 PAM SULT1E1 SPC24 FLNC EPHA1 TSLIG3C CREB3L2 SRP68 SP4 DSE PBX1 RDH5 RPS6KA5 GCNT3 PIP4P2 ALOXE3 SPTSSB HMGCS1 TMEM205 TM9SF2 SQSTM1
MXRA7 KRT23 BTN3A1 LIPG FAF2 ATP5F1B TYW3 NEURL1 PRDM10 PCNX1 TPD52L1 KPNB1 SNX5 BTRC SLC71A1 CDC26 TRIB1 H2BC21 TMX2 FRRS1 ZCCHC8 MYO9A CLDN12 CITED2 HSP90B3P
SORL1 HLA-B BEX4 CC2D1B PTPN13 GDF15 TRAPPC2L MAFG SLC38A5 PARP2 DKK1 NFATC2 SELENOT RPS6 H1-4 PHF21A INSL3 FGF19 CRYAA FDFT1 IFITM1 EGR1 ERMN OGT ABHD16A
MON2 CALCOCO2 SEMA6B CD164 NDUFA6 SLC12A6 NBR1 PFKM NUP62CL DNAJC16 MROH2A SUN2 RBM47 YIPF6 HEXB PPP1R1C HDGFL1 BMAL1 IQGAP1 ACLY UPF3B NT5E ARHGAP18 SLC44A1 FBXO27
CIB2 EBP UNC13A YBX1 CABS1 TAB3 STEAP2 UCA1 MBNL1 PCSK9 DYNLL1 SPICE1 ITGB1 DNASE2 PXMP2 AIF1L MAGI1 SYNGR1 CNOT1 CD109 G6PD TMEM25 SNORA21 ISCU CAV2

Gene set: CDK8_knockdown_163_GSE38061
Study: GSE38061
Link: http://www.ncbi.nlm.nih.gov/geo/query/acc.cgi?acc=GSE38061
